URB1
Homo sapiens, CM4AI KOLF21J CRISPRi Gene Perturbation Atlas, Harmonizome

Up-regulated genes (431):
RPP40, UBXN8, FXYD1, UBAP1L, ARMCX3, LSM2, WDR17, ZC4H2, SLC25A22, RTCB, GAB2, ANKRD39, POLR3H, CEP120, VEGFB, TRPC5, TPPP2, CFAP95, HGS, HDAC11, ZNF92, EBLN2, ZNF529, GPX7, FAHD1,
SLFN12, RPL36, GIN1, USP51, NME6, COL4A4, ZNF563, A2M, SCAMP2, PLXNA2, DCTN2, PRPF6, MFSD11, GCAT, ZBTB7C, UBE2D4, MROH9, H2BC15, FASTKD5, TYMS, PCSK1N, MTFMT, CFAP221, MKRN2OS, INTS6L,
ZNF184, CENPB, TAFA4, CBY1, PSTPIP1, CAPN7, GNL1, IKZF5, LKAAEAR1, BMP7, GLT8D1, MMUT, PINLYP, DKKL1, SYP, SPSB3, MTLN, NSL1, GATD1, NOC4L, TMEM45A, DRC11, ZNF420, GNB3, NCALD,
BTN2A2, TMEM44, PXDNL, ZKSCAN7, PPFIA3, ANXA3, TAC4, H4C5, RAB44, TERT, ZNF646, TYW3, SDCBP2, TFG, FAT4, C1orf56, PLCG2, ABCB6, FAM110A, ANG, CELSR3, ATL1, GPR155, ZNF783, PIGBOS1,
DDX49, CZIB, TMEM134, UNC5C, HSPA12A, MAML1, LAMB2, MGAT4B, TGFA, GORAB, PTGES, DENND1C, ATG5, RAB35, HMGCL, QTGAL, PUS3, SGTB, CP, VAMP8, HSD3B1, ADGRG1, MAN1C1, GLB1L2, FIGNL2,
FGF13, ARID4A, TSEN34, TP53RK, SPPL2B, NPIPB9, THBD, STAMBPL1, CCN3, MUC19, ISM1, SERPINI1, SLC46A1, PDPN, LIPG, GPR135, LZTS3, DOK5, TMEM47, CSDE1, AURKC, FAM217B, YAE1, HSPB8, CLPB,
GNG4, CAMSAP2, TBC1D2, DTD2, NBPF11, CAPG, GAA, EXTL3, NMNAT1, SPRED3, CDKL5, ANKRD24, PFKFB4, NEK7, PRELID3B, MTHFR, TRIM73, SLC25A3, ZGPAT, SH2D5, ATP10D, A2ML1, SH3BP2, BGLAP, C19orf38,
TPP2, KLHL22, KIAA0586, ZNF554, H2AC8, ARMC7, IRS1, HPDL, ATP23, UGP2, DCXR, DNAJB5, MTMR10, GUCY1B1, AKT1, STEAP1B, ABHD14A, SETD7, CDR2L, LLPH, NNAT, DUSP15, ADAMTS17, DERA, DDX41,
SLC5A4, RRM2, SPTLC3, C5orf58, SGCG, LRRC27, TMEM238, ZKSCAN5, SLC16A7, KDM4D, RTL8B, TRIM23, BRF1, MYMX, FUT1, IKBKB, OLFML2B, CDH24, SLC8A3, AEBP1, ZNF443, CC2D1A, ZBTB14, FAN1, EGFL6,
DUSP7, HOMEZ, PDGFB, WDCP, SPATA24, DNPH1, ELOVL2, CEP41, NFIL3, ADAP2, BIVM, RNF6, RHNO1, PATL1, DFFB, FAM91A1, POLR2K, CXCL17, FAAH2, DSC3, TSPAN13, LAGE3, MEIOC, SLC12A7, CLK1,
CD302, NDST2, TCTA, KIAA1549L, ANXA6, TIMM50, TTC38, NCKIPSD, KIF3C, LSM12, GVQW3, CCDC163, MFSD6L, CCDC39, LAMB1, PKN1, GOLGA6L7, TMEM220, KDELR3, TAGLN, BATF3, RHBDF1, ADAMTS1, SIGLEC9, CELSR1,
FCER1G, GLI4, SCAND3, MIS12, SETD1B, TLCD3A, NUDT4, RELA, ALAD, GDF3, AFP, CRBN, TRMT10A, SOCS7, ITPRID1, CNKSR1, ATP7B, ABCB8, LAD1, ACTRT3, KCMF1, CTU1, TRIM47, FBRS, H3C11,
GTF2H1, HDAC5, MST1, BNIP3, SPDYE3, LNX1, GRAMD2B, FLCN, CDC42EP2, MICAL1, CCDC28A, SDC4, PPFIA4, CSRNP1, MRI1, HEATR4, NKAPD1, WASL, DNALI1, TRPV1, CLCN5, PLPPR1, AP4S1, MYCBP, ZNF862,
TTC4, PLAUR, MAPDA, LY75, MRPS18A, RAB33B, MED30, SLC9A9, DPF1, SLC5A12, GRIN2A, TXNDC11, ASB8, COMMD9, NTNG1, GLRX, TP73, RIN2, ANO4, ZNF429, MTARC2, LGALS9, NR3C1, ARRDC4, UNC93B1,
ST8SIA1, GATA4, EVC, CBX6, RIMS3, CEBPZ, HSPA12B, RHOD, IMPACT, TAFA1, EHBP1L1, CCDC167, GLRX5, TMEM17, PRADC1, SPIN2A, TTC39A, SLC5A10, TSPAN31, WSCD1, TENM2, TMCO4, KLHL12, AKAP1, PARVB,
MPC1, MPZL2, CNPPD1, CLIP1, RNF212, NPL, TMEM26, RGS12, TUBGCP5, HERC6, TACR3, GLYATL1, PLCL1, TTC29, LMBR1L, CHGA, EXD2, NEU1, SLC35F2, MYC, TMEM225B, CRLF2, PSIP1, SLCO4A1, KCNAB2,
BET1, LONP2, RHOBTB1, CCDC194, DRAM1, VPS9D1, TRIM14, RHOB, PPP1R15A, EFS, MAFB, ATP4A, LPCAT2, CHST8, FLACC1, LRP12, DRAM2, CEBPD, ERCC6, FCHO1, SLC18B1, JKAMP, CPS1, ADARB1, ANGPT2,
GLYCTK, KRT7, HLA-E, LUZP2, OMA1, ERN2
